# CPC020 PC3 24H-BRD-A76019558-10.0

Organism: Homo sapiens
Source: Enrichr library LINCS L1000 Chem Pert
Set type: genes differentially expressed after treatment with a drug or compound
Resource: https://clue.io/

Up-regulated or higher (53):
BAZ2A, RPA1, HLF, GAS2, CHRDL1, APOE, GNAI3, LAMB4, SLC26A1, GNB5, RAB27A, TNK2, HEBP1, AP1M2, APEH, APOC4, BNC2, PTK2B, ASGR2, ADSL, EFCAB11, SZRD1, EBAG9, BRCA2, CACYBP,
NOTCH1, CD86, CLN5, ADRA1A, TMT1A, ASXL2, GNAS, DNAI2, EPAS1, CDKN1C, AK2, DSG2, TMEM230, OPRM1, ATP2B1, CCR9, ITGA8, RBMX, DNASE1L1, PPP1R14B, CBFA2T2, HLA-DRA, CTRB2, GHR, HLTF,
RREB1, NAXD, CAPZA2

Down-regulated or lower (16):
- AGER (advanced glycosylation end-product specific receptor)
- ARHGAP25 (Rho GTPase activating protein 25)
- ASS1 (argininosuccinate synthase 1)
- ATP2A3 (ATPase sarcoplasmic/endoplasmic reticulum Ca2+ transporting 3)
- BAZ2A (bromodomain adjacent to zinc finger domain 2A)
- BCL7A (BAF chromatin remodeling complex subunit BCL7A)
- CALU (calumenin)
- CDK7 (cyclin dependent kinase 7)
- COMMD8 (COMM domain containing 8)
- COPS8 (COP9 signalosome subunit 8)
- DPT (dermatopontin)
- ITGB4 (integrin subunit beta 4)
- NOX4 (NADPH oxidase 4)
- NOX5 (NADPH oxidase 5)
- TERF2IP (TERF2 interacting protein)
- TNFRSF21 (TNF receptor superfamily member 21)
